Gene set: PPARA KO MOUSE GSE18564 CREEDSID GENE 543
Species: Mus musculus
Database: Enrichr library TF Perturbations Followed by Expression
Study: GSE18564
Set type: genes differentially expressed after knockdown, knockout, mutation or overexpression of the named gene
Resource: http://www.ncbi.nlm.nih.gov/geo/

Up-regulated or higher (249):
Gpcpd1, Tuba1c, Rxra, Canx, Fbp1, Srsf5, Gne, Tmem176b, Ephx1, Pgk1, Alas2, Errfi1, Cd74, Clec2d, Hdlbp, MT2A, Gm2a, Xbp1, Man2a1, Apcs, Ppa1, Krt8, Abcc3, Slc22a1, Cfi,
Alas1, Srpra, Alad, Fdft1, Spint2, Pros1, Ang, Mtch2, C3, Ppia, Rn7sk, Cyp51, Slc13a3, Ifi27, Apob, Herpud1, Ubc, Ctsz, C4bp, Grn, Hpx, Atp1a1, Adam11, Ndrg1, Mfsd1,
P4hb, Hspa9, Gjb2, Rps12, Slc6a9, Xdh, Sord, Aldob, Cyp1a2, Itih4, Selenop, Hamp, Tgm2, Tspan7, Mmp12, Hsd11b1, Pnp, Acot1, Rpl17, Nt5e, Papss2, Pik3ap1, Ttc39c, Phyh, App, Nat8,
Lpin1, Slc39a14, Gstm2, Tecr, Irf7, Ifitm2, Slc38a2, Hnf4a, Msrb1, A1cf, Acacb, Gstm1, Dbp, Aacs, Efhd2, Atf5, Slco2a1, Npr2, Ctss, Saa2, C4b, Ly6e, Hsd17b6, Ap3m1, Cpt1a,
C6, Cyb5a, Idh2, Aldh1l1, Hipk2, Pcp4l1, Apoh, Ctsl, Khk, Pon3, F10, Csad, Tuba1b, Vamp8, Oat, Cd164, Tkfc, Cfhr2, B2m, Atp2a2, Tdo2, Nudt7, C8a, Eif4g2, Amy1,
Msmo1, Apoa1, C2, Apoa4, AMD1P2, Tubb4b, Onecut1, Apoc4, Serpina6, GULOP, Col14a1, Asns, Cebpa, Ecm1, Pctp, Pah, Tlcd4, Rapgef4, Thrsp, Tob1, Tspan31, MARC2, Got1, Kynu, Il6st,
Tmt1b, Pdia3, Bgn, Slc4a4, Slc25a39, Cp, Egfr, Cyp2e1, Por, Hhex, Vldlr, mt-Co2, Malat1, Slc1a2, Polr2k, Hnrnpk, Ctsb, Gpx4, Idi1, Acadm, Tpi1, Eif4a1, ADH1A, Sqle, Acot4,
Hmgcs1, Stard5, Mkrn2os, Fth1, Ghr, Pck1, Dhrs1, Gstm3, Apoc2, Apof, Elovl5, Ifitm3, Fetub, Lrtm1, Akr1a1, Hmgcr, Meg3, Orm1, Cd81, Lpin2, Serping1, Mtss1, Slc20a1, Tat, Dcn,
Hrg, Dmgdh, Pzp2, Azgp1, Pon1, Lect2, Csde1, Slc7a2, Fdps, G0s2, Ctnnb1, Slc67a1, Anpep, Steap4, Nrn1, Prdx1, Nr1i3, Nsdhl, Itih1, Kng1, Lgals3bp, Apoc3, Lcn2, Ddx5, Plcxd2,
Psmb7, Glul, Tm4sf4, Bdh1, F5, Elovl2, Fn1, Ak2, Csrp1, Lhpp, Fgl1, Adh4, Gsta3, Plk3, Selenow, Hp, Inhbe, Prodh, Sult1e1, Ugt2a3, Cfh, Tmem97, Actg1

Down-regulated or lower (247):
Abcb11, Abcd3, Abcg5, Abcg8, Abhd3, Acaa2, Acad11, Acadl, Acads, Acadvl, Acbd5, Acot12, Acox1, Acsf2, Acsl1, Acsl5, Acsm3, Adtrp, Agpat3, Agt, Ahcy, Aldh1a1, Aldh3a2, Aldh9a1, Amdhd1,
Angptl3, Angptl4, Apoa2, Apoc1, Apoe, Aqp8, Arg1, Arl6ip1, Arrdc3, Asl, Aspg, Atp5f1d, Atp5pf, Baat, Bbox1, Bckdha, Bcl6, Bhmt, Btg1, C8b, C8g, Cat, Cbr1, Cdo1, Cers2,
Chchd10, Chchd2, Chpt1, Cisd1, Cited2, Cldn1, Clpx, Cops6, Coq8a, Cox6a1, Cox6b1, Coxfa4, Cpox, Cps1, Cpt2, Creb3l3, Crot, Cyc1, Cyp26a1, Cyp27a1, Cyp7b1, Cyp8b1, Dcxr, Ddc, Ddt,
Decr1, Decr2, Dhcr24, Dhrs3, Dhrs4, Dio1, Dpy19l3, Ebpl, Ech1, Eci1, Eci2, Edem1, Eef1a1, Eif1, Elovl3, Ephx2, Erbb3, Esd, Etfb, Etfdh, F2, Fabp1, Fads2, Fbxo21, Fcgrt,
Fermt2, Fga, Fgb, Fgg, Fitm1, Fmo1, Fmo5, Fpgs, Ftcd, Fxyd1, Gabarapl1, Gapdh, Gcdh, Gjb1, Gldc, Glo1, Gls2, Glud1, Gna12, Gnmt, Got2, Gpam, Gpd1, Gpx1, Gstk1,
Gstp1, Gstz1, Haao, Hacl1, Hadh, Hadha, Hadhb, Hal, Hao1, Hgd, Hmgcl, Hmgcs2, Hsd17b10, Hsd17b11, Hsd17b13, Hsd17b4, Hsdl2, Hspa5, Hyi, Hyou1, Idh1, Ido2, Igfbp2, Inmt, Itih3,
Kmo, Kyat1, Kyat3, Lactb2, Ldha, Lman2, Lonp2, Lpcat3, Lrp1, Maob, Gck, Mdh1, Mfsd2a, Mlxipl, Mmd, Mtarc1, Psap, Ndrg2, Ndufa10, Ndufb11, Ndufs1, Ndufs2, Nipsnap1, Nr0b2, Oaf,
Obp2a, Paics, Paqr9, Park7, Pecr, Pemt, Perp, Pex16, Pfkfb1, Pgm2, Pigr, Plin2, Pls3, Ppara, Ppdpf, Ppp1r3b, Ppp1r3c, Prepl, Psmb3, Pttg1ip, Pxmp4, Pygl, Qdpr, Rarres1, Rarres2,
Retsat, Rida, RNA28S5, Rnf125, Rpl28, Rps26, S100a10, Saa4, Sc5d, Scarb1, Sdc4, Sec14l2, Sephs2, Serpinc1, Serpind1, Serpinf2, Sfxn1, Sgk2, Shmt1, Sigmar1, Slc25a10, Slc25a20, Slc25a22, Slc25a47, Slc27a2,
Slc27a5, Slc2a2, Slc47a1, Smdt1, Sqor, Srebf1, St3gal5, Stard10, Sucnr1, Suox, Me1, Tm7sf2, Tmem14c, Tmem150a, Tmem19, Tomm7, Tymp, Ube2h, Uba52, Ugdh, Ugt3a1, Uroc1
